Gene set: BD-17-LT43_10uM
Species: Homo sapiens
Database: Harmonizome dataset NIBR DRUG-seq U2OS MoA Box Gene Expression Profiles
Description: Dose=10uM, 3-((6-((5-Chloropyridin-2-yl)amino)pyrimidin-4-yl)amino)-4-(ethylsulfonyl)-N-methylbenzenesulfonamide, Tnni3 kinase inhibitor targeting TNNI3K (Novartis, 68304261)
Link: https://pubchem.ncbi.nlm.nih.gov/compound/68304261
Set type: drug perturbation
Association: gene-drug perturbation associations by differential expression of gene following drug perturbation
Measurement: gene expression by RNA-seq

Increased expression (107):
EIF4EBP1, VGF, TIMP1, NNMT, KISS1, MT2A, ID3, SLC1A5, SLC3A2, RPL38, DDIT4, S100P, UPP1, KRT81, RPS18, TGM2, RPLP1, ATF4, RPL37, RPL36, PHGDH, ATP6V0B, INSL4, HMGA1, RPS5,
GSTP1, RPLP2, TRIB3, NDUFB9, CEBPB, AVPI1, RPS15, ECI1, FAU, RPS10, CSRP1, RPL19, SCG5, SUN3, NR4A1, NUPR1, SQSTM1, BEX2, COX6A1, TCIM, RPS14, NR4A3, ATP5MC2, RPL41, RPL28,
GPX4, RPL18A, CSTA, RPS3, RPS27, SHMT2, MRPL13, COX6B1, FTL, HAX1, PYCR1, SAA2, RPS21, RSL24D1, NPM3, OSCAR, ERP29, SERF2, MTHFD2, RPL8, IL18, LAMA1, RPL15, ANTXR1, RPL18,
TXNRD1, TXNIP, RPL37A, CASP4, PRDX5, RPS17, KIFC3, NME1-NME2, CHAC1, MZT2A, CCND2, C12orf57, GLRX, GDF15, RPS13, RPL35, DHRS3, C11orf24, G0S2, RPS7, RPS29, RPL32, GNG11, CIAO2B, MYL12B,
PFDN5, ATP5MG, PCK2, ASS1, WDR45, COX8A, CSNK2B

Decreased expression (69):
TMSB4X, REXO2, TPM1, PDLIM1, S100A10, RRM2, MARCKSL1, MYL6, KRT75, COL1A1, SOX4, ANXA2, CPA4, JPT1, CLDN4, CNN3, LAYN, TUBB4B, CRABP2, SCD, CNN1, TPI1, DHRS2, TUBB, DHCR7,
KRTAP2-3, THY1, EDN2, AP1M2, MTCH1, DCBLD2, BMP4, MAGED1, SPARC, PDXK, MSMO1, PINK1, MAB21L4, WNT11, GADD45B, SERPINE1, PMEPA1, CMTM3, MCM3, CRELD2, FADS2, L1CAM, ERG28, SDF2L1, S100A2,
CCNE1, DDAH2, PKM, ANXA6, CAVIN1, GLS2, FDFT1, STMN1, UBE2C, HMGCS1, HSPB1, CLPTM1L, LMCD1, CALB2, RHOB, NPPB, PPDPF, HRNR, RBPJ
